Organism: Homo sapiens
Source: Enrichr library L1000 Kinase and GPCR Perturbations
Set type: genes differentially expressed after knockdown, knockout, mutation or overexpression of the named gene
Resource: https://clue.io/

Up-regulated or higher (300):
KCNC2 CCDC85B HS6ST1 CHRNB4 MOBP GFOD1 POU2F1 PITX3 FARS2 COX10 CHAF1B LINC01565 SLC24A1 POU6F2 YJU2 TRDV3 UTP14A TAPT1 EIF4H FBXW10B RASGRF1 DKFZP434A062 ISOC1 PMM1 COQ3
TNNI3K ZNF692 SPAM1 ACBD4 RCVRN GABRQ NR5A1 PROZ HTN1 POLR2A CC2D2B GAD2 MANEA CEP70 LINS1 METTL5 CADM3 RNPEP ADORA1 CD209 RPS4X S1PR4 ATG5 RGS9 ZSCAN5A
TRPC3 GLRX3 RPL8 SMAD2 KRTAP4-7 SLC4A1 ME3 ZBTB7C KCNK15 HSP90B1 TMEM123 APOBEC3G GLMN R3HDM1 LAMC3 SMIM8 AATF PTPRM AVPR1A EYA4 URB1 ATP2B3 CNKSR2 SNX29 SUGP2
OAZ1 ABCD1 OR2J2 RPL17 APIP MINDY3 PRPF6 TSPY1 PRDM10 IKZF2 RIF1 CCPG1 QTRT1 LINC02249 SLC6A5 TSC22D3 TAFAZZIN KALRN PHYHIP LOC100506469 ATP6V1B1 KIR2DL3 SATB1 HEXA-AS1 SLC4A5
SLC25A14 KIAA0485 KIAA0319 KRTAP1-3 CYSLTR2 GPR45 FAM120C MAPK4 KRT83 REPS1 DDX28 NUP188 NMT1 LZTS1 LYPLA1 LSM7 PRB4 WDR74 P2RY2 IBTK CTNNA1 IFI44L ZNHIT6 RABGGTB EPB41L3
MCHR1 SLCO5A1 RPL23A TFAP2A NUP37 CEBPD SPAG6 PIGQ PDHX EFNA2 TMEM238L C1orf35 VAV3 GRIN1 RACK1 ERLIN1 HUNK LSM2 SLC4A10 HCN4 FOXD3 HMBS KLRF1 SAXO6 RPS10
FRMPD4 C11orf58 CD22 KIR3DL1 PCDH11Y LGALS14 MRPL35 ADAMTS8 RPL7 NRG1 KIR2DS2 SLC49A3 RPL9 UTS2 NCBP1 STX11 CSRP1 ATP12A KLHL22 HRH2 KRT84 C17orf75 CYP11A1 ST8SIA3 TRAPPC11
EFCAB6 NUP205 PMCH VENTX JMJD4 RBL1 HTR1A OR5I1 MIP ROS1 CNIH3 NOP16 NDUFA5 MGC4859 MRPS10 GART DNAJB4 POLRMT MOGAT2 CDC23 TIMM44 NUP93 PHB2 PAPPA2 GLRA2
KCNV1 BCAT1 EDRF1 ANKHD1 KLHL4 ANO2 PAK5 UGGT1 FGF2 OXT ZCCHC4 RFX1 RASL10A NIPSNAP3B HR44 TRIM48 MAGOH2P NOS1 PPRC1 NCAPH2 NCKIPSD HGH1 PRKCQ LOC100505960 PAX4
EXOSC2 PDSS2 KIAA0087 MYO9B MIEF1 OPN1SW WNK1 LOC100507619 FN3K PTPN14 GGH TMED1 CCDC88C YIPF4 PLPPR4 CLEC4M TKFC CARD9 RMND5B STAG3L4 RPLP0 ASPM QPCTL HTN3 P2RY10
CUL2 FASTKD5 TK2 PLEKHA8P1 RTCA FLJ11710 MRPL58 SCN2B RPIA TTC21B PKNOX2 KIF20B IFNA6 DOT1L FAM114A2 GPR173 PPIAL4A C5AR2 ANGEL2 MRPS11 PRKAG2 DAB1 JPH2 OTOF ERCC2
SLCO2B1 STATH METTL2B THAP3 GPR68 NCR1 SAMHD1 TOP3A SIRT5 ZFAND6 NUP107 CRKL TMEM212 SYT12 PRKACA BTK H2AJ MDN1 CDC14A BRF2 GRIN2A PSMD5 AGK YWHAZ GPATCH8

Down-regulated or lower (300):
ART3, ODC1, OR10H1, CSF2, PAFAH1B1, RETREG1, MAGED1, HMBOX1, FTCD, TRAPPC3, TCL6, GSN-AS1, FNDC3B, KIAA0040, ARMC7, NCDN, GRN, RNF103, IVD, IRF4, HDAC1, AKR7A2, UBR4, VPS39, LSM3,
VIP, ELL, RHOC, CA5BP1, STYK1, RB1, TTPA, RNF19B, DNAJB5, STEEP1, DPF1, DNM2, CRYBB1, LGALS13, HOXD9, PRSS1, AP1S1, PSG2, ZMYND8, GRB10, DENND5B, LDHAL6B, MYO1C, SNTA1, SORBS3,
LYPLA2P1, APOL3, IBSP, LIPC, SELPLG, LZTR1, RNF10, AKAP4, CALCR, ZFHX2, WIPI2, SPRING1, RIOK3, ARHGAP35, LLGL2, SNCB, WIPF2, UBE4A, GALNT3, NPY2R, PINK1, KATNB1, HTR1D, RNF13, DDA1,
SMO, PKM, LRP1B, CPLANE1, AKR7A3, RPL32, INE1, CPVL, NECTIN2, C1orf21, POLG2, MGAT2, LRRC41, NAT8B, MTHFR, ITGA5, ULBP1, IRGC, SH3BGRL3, GNAT1, TRBV10-2, DCLK2, ZNF282, ATP6V1D, ZNF586,
MPV17, ATOSB, TP53BP2, OPA3, CFHR5, ABCF3, CATSPERZ, MBNL3, KLRA1P, MISP, GPX2, PTGER4, RBM5, TXNL4A, XPA, SMYD5, SLC8B1, LIMS2, TLX2, RAB40B, NFKB1, SCN11A, LPCAT3, CLN5, PPP4R4,
WRNIP1, TRAPPC8, IRF3, CYP2C19, RPL35A, LEMD3, TSKS, COPG1, RHOT2, VPS13B, MAP4, HAPLN2, PHF11, TFR2, IZUMO4, OGG1, DEFB126, PTPN1, ZFHX3, CHST15, FZD7, MED16, ZFP64, DNAJC8, MAPRE3,
FGFR1, HCFC1, CNPY2, KNG1, LOC100130331, ADGRD2, TUT7, KRT3, SPRED2, SLC12A1, AK5, C13ORF41, GIGYF2, TUBA8, RBMXL2, AKAP3, TNP2, GAB1, DTNA, PON1, EVA1B, TAOK2, UBE2W, PRR7, TBCE,
ZDHHC3, MGAT5, PLA2G5, FAM114A1, EFNA3, NUP210, DNAJA4, UBQLN3, CPT1A, CRYGB, FAM131B, ETV2, ZBTB17, PCYT2, HTR1F, DDX4, TMPRSS4, TWF2, H3C7, RIT2, SDHA, TTC39A, PIN1, SULT4A1, ENOPH1,
LRRFIP2, DPF2, CCDC87, OR7E156P, USP2, NFKBIA, F13B, TRPA1, SMG7, DOCK5, LSR, ARF3, TP53TG5, OAZ2, TRPC4AP, CACNG4, CREB1, MAPK8IP3, HABP4, ITGB4, GPC1, CPA1, KCND1, ARID4B, BBS7,
SLC25A31, TRIM26, ZFAND3, APOBEC2, ERF, TSPYL2, PDK2, CANT1, TES, PYHIN1, TGIF2, GRAP2, CDH18, POMT2, TJP1, MASP2, F12, PPFIA4, GPSM3, YTHDF3, FGF23, PI4KB, PITPNA, GCNT4, AKAP10,
TMEM50A, MLN, DENND3, VCL, SAFB, LTBR, SIPA1, CDK3, PROC, CBX2, FKBP2, DMWD, FOXH1, LRCH4, ELL2, TMEM143, ZDHHC18, IDI1, PAOX, SLC35B1, KLF12, CDK17, SMCP, CYP3A4, OSGIN2,
TP53AIP1, PCSK6, EIF4EBP2, MAN2A2, CDKN2A-AS1, STAT2, ATG4B, PRLH, SDC3, MGAT4B, USP8, TMEM151B, FGF6, YIPF1, VNN2, DHTKD1, EFNB1, PIGZ, SLC35C1, SEPTIN9, CALR, CDK10, LRP5, GLP1R, SIRT4

Gene set: MRGPRX3 knockdown 96h MCF7
